Gene set: CRCGN015_HEPG2_48H:L09
Species: Homo sapiens
Database: Harmonizome dataset Carcinogenome Chemical Perturbation Carcinogenicity Signatures
Description: iq 10.65 um perturbation at 48 h in HEPG2 (Carcinogenome)
Set type: small molecule perturbation
Association: gene-small molecule perturbation associations by differential expression of gene following small molecule perturbation
Measurement: gene expression by L1000 assay

Increased expression (6):
- CXCR4 (C-X-C motif chemokine receptor 4)
- IKBKB (inhibitor of nuclear factor kappa B kinase subunit beta)
- SMIM40 (small integral membrane protein 40)
- ADO (2-aminoethanethiol dioxygenase)
- PLAT (plasminogen activator, tissue type)
- TLR4 (toll like receptor 4)

Decreased expression (5):
KIF20A, S100P, C2CD5, NT5DC2, CENPE
